# Citalopram (hydrobromide)_LOX-IMVI

Organism: Homo sapiens
Source: Harmonizome dataset Tahoe Therapeutics Tahoe 100M Perturbation Atlas
Set type: drug perturbation
Association: gene-drug perturbation associations by differential expression of gene following drug perturbation
Measurement: gene expression by RNA-seq

Citalopram (hydrobromide) perturbation in LOX-IMVI cell line (Tahoe Therapeutics)

Increased expression (100):
- DTNA (dystrobrevin alpha)
- EXT1 (exostosin glycosyltransferase 1)
- NUP58 (nucleoporin 58)
- EPB41L2 (erythrocyte membrane protein band 4.1 like 2)
- TRIO (trio Rho guanine nucleotide exchange factor)
- CALD1 (caldesmon 1)
- RUNX1 (RUNX family transcription factor 1)
- NEDD4L (NEDD4 like E3 ubiquitin protein ligase)
- ADAM19 (ADAM metallopeptidase domain 19)
- RACK1 (receptor for activated C kinase 1)
- FRMD6 (FERM domain containing 6)
- ADAM9 (ADAM metallopeptidase domain 9)
- GLS2 (glutaminase 2)
- ITGB1 (integrin subunit beta 1)
- MALT1 (MALT1 paracaspase)
- UBA6 (ubiquitin like modifier activating enzyme 6)
- PBX3 (PBX homeobox 3)
- SMURF2 (SMAD specific E3 ubiquitin protein ligase 2)
- VCL (vinculin)
- TSC22D2 (TSC22 domain family member 2)
- FLNA (filamin A)
- MARCHF6 (membrane associated ring-CH-type finger 6)
- KDM3A (lysine demethylase 3A)
- KLF7 (KLF transcription factor 7)
- MCTP1 (multiple C2 and transmembrane domain containing 1)
- SAMD4A (sterile alpha motif domain containing 4A)
- TLE4 (TLE family member 4, transcriptional corepressor)
- ZNF292 (zinc finger protein 292)
- EPG5 (ectopic P-granules 5 autophagy tethering factor)
- SMAD3 (SMAD family member 3)
- LOC112694756 (uncharaterized LOC112694756)
- ELL2 (elongation factor for RNA polymerase II 2)
- CORO1C (coronin 1C)
- DST (dystonin)
- SPAG9 (sperm associated antigen 9)
- ZSWIM6 (zinc finger SWIM-type containing 6)
- PICALM (phosphatidylinositol binding clathrin assembly protein)
- NFAT5 (nuclear factor of activated T cells 5)
- RNF145 (ring finger protein 145)
- EEF2 (eukaryotic translation elongation factor 2)
- RB1CC1 (RB1 inducible coiled-coil 1)
- CD163L1 (CD163 molecule like 1)
- ABL2 (ABL proto-oncogene 2, non-receptor tyrosine kinase)
- HSPA8 (heat shock protein family A (Hsp70) member 8)
- NCKAP1 (NCK associated protein 1)
- PSME4 (proteasome activator subunit 4)
- MARCHF4 (membrane associated ring-CH-type finger 4)
- PRKCE (protein kinase C epsilon)
- PPP1R12A (protein phosphatase 1 regulatory subunit 12A)
- FMNL2 (formin like 2)
- TRA2A (transformer 2 alpha homolog)
- ZFC3H1 (zinc finger C3H1-type containing)
- BTAF1 (B-TFIID TATA-box binding protein associated factor 1)
- ENKUR (enkurin, TRPC channel interacting protein)
- DDAH1 (dimethylarginine dimethylaminohydrolase 1)
- USP15 (ubiquitin specific peptidase 15)
- ANO6 (anoctamin 6)
- JMJD1C (jumonji domain containing 1C)
- STRN3 (striatin 3)
- ACTN1 (actinin alpha 1)
- PAWR (pro-apoptotic WT1 regulator)
- SLC2A3 (solute carrier family 2 member 3)
- WDR43 (WD repeat domain 43)
- MYO10 (myosin X)
- ABI1 (abl interactor 1)
- OSBPL8 (oxysterol binding protein like 8)
- WDR26 (WD repeat domain 26)
- UBR5 (ubiquitin protein ligase E3 component n-recognin 5)
- PPP6R3 (protein phosphatase 6 regulatory subunit 3)
- EEF1A1 (eukaryotic translation elongation factor 1 alpha 1)
- CUL3 (cullin 3)
- NRIP1 (nuclear receptor interacting protein 1)
- RBMS3 (RNA binding motif single stranded interacting protein 3)
- RABGEF1 (RAB guanine nucleotide exchange factor 1)
- ERBIN (erbb2 interacting protein)
- YBX1 (Y-box binding protein 1)
- PNISR (PNN interacting serine and arginine rich protein)
- CDC73 (cell division cycle 73)
- GOLGA4 (golgin A4)
- RAB8B (RAB8B, member RAS oncogene family)
- PSMD14 (proteasome 26S subunit, non-ATPase 14)
- RAB3GAP1 (RAB3 GTPase activating protein catalytic subunit 1)
- PUM2 (pumilio RNA binding family member 2)
- RLF (RLF zinc finger)
- CTNNA1 (catenin alpha 1)
- SREK1 (splicing regulatory glutamic acid and lysine rich protein 1)
- CHD1 (chromodomain helicase DNA binding protein 1)
- FGD6 (FYVE, RhoGEF and PH domain containing 6)
- RBPJ (recombination signal binding protein for immunoglobulin kappa J region)
- HOOK2 (hook microtubule tethering protein 2)
- ZFAND3 (zinc finger AN1-type containing 3)
- APP (amyloid beta precursor protein)
- SPRED1 (sprouty related EVH1 domain containing 1)
- OSBPL9 (oxysterol binding protein like 9)
- RSRC2 (arginine and serine rich coiled-coil 2)
- WDR45B (WD repeat domain 45B)
- DHX15 (DEAH-box helicase 15)
- PPP1R15A (protein phosphatase 1 regulatory subunit 15A)
- EIF3H (eukaryotic translation initiation factor 3 subunit H)
- KMT2C (lysine methyltransferase 2C)

Decreased expression (100):
- AKAP12 (A-kinase anchoring protein 12)
- VIM (vimentin)
- FN1 (fibronectin 1)
- HMGA2 (high mobility group AT-hook 2)
- TMSB10 (thymosin beta 10)
- TANC2 (tetratricopeptide repeat, ankyrin repeat and coiled-coil containing 2)
- MT2A (metallothionein 2A)
- HIPK2 (homeodomain interacting protein kinase 2)
- RPS6 (ribosomal protein S6)
- IGF2BP2 (insulin like growth factor 2 mRNA binding protein 2)
- GAPDH (glyceraldehyde-3-phosphate dehydrogenase)
- HSP90AA1 (heat shock protein 90 alpha family class A member 1)
- POTEF (POTE ankyrin domain family member F)
- PABPC1 (poly(A) binding protein cytoplasmic 1)
- PTPRG (protein tyrosine phosphatase receptor type G)
- SERPINE1 (serpin family E member 1)
- PTMA (prothymosin alpha)
- PHACTR1 (phosphatase and actin regulator 1)
- CDH13 (cadherin 13)
- AHNAK (AHNAK nucleoprotein)
- ZMYND8 (zinc finger MYND-type containing 8)
- LDHA (lactate dehydrogenase A)
- IMMP2L (inner mitochondrial membrane peptidase subunit 2)
- MYOF (myoferlin)
- MMP12 (matrix metallopeptidase 12)
- PLEKHA5 (pleckstrin homology domain containing A5)
- EGR1 (early growth response 1)
- FKBP5 (FKBP prolyl isomerase 5)
- LIMS1 (LIM zinc finger domain containing 1)
- CD109 (CD109 molecule)
- PRKG1 (protein kinase cGMP-dependent 1)
- KCNMA1 (potassium calcium-activated channel subfamily M alpha 1)
- SAMD3 (sterile alpha motif domain containing 3)
- MT1E (metallothionein 1E)
- MAML2 (mastermind like transcriptional coactivator 2)
- CTSB (cathepsin B)
- MT1X (metallothionein 1X)
- ACTR2 (actin related protein 2)
- KCNQ5 (potassium voltage-gated channel subfamily Q member 5)
- RBMS1 (RNA binding motif single stranded interacting protein 1)
- GNB4 (G protein subunit beta 4)
- PITPNC1 (phosphatidylinositol transfer protein cytoplasmic 1)
- HMGA1 (high mobility group AT-hook 1)
- PTPN1 (protein tyrosine phosphatase non-receptor type 1)
- ZFP36L1 (ZFP36 like 1 zinc finger CCCH-type)
- CAST (calpastatin)
- SLC8A1 (solute carrier family 8 member A1)
- RPS13 (ribosomal protein S13)
- MAP4K4 (mitogen-activated protein kinase kinase kinase kinase 4)
- JARID2 (jumonji and AT-rich interaction domain containing 2)
- DNER (delta/notch like EGF repeat containing)
- SRGAP1 (SLIT-ROBO Rho GTPase activating protein 1)
- LPP (LIM domain containing preferred translocation partner in lipoma)
- NUCKS1 (nuclear casein kinase and cyclin dependent kinase substrate 1)
- RPS23 (ribosomal protein S23)
- CDK6 (cyclin dependent kinase 6)
- PTCHD4 (patched domain containing 4)
- MCL1 (MCL1 apoptosis regulator, BCL2 family member)
- SIPA1L1 (signal induced proliferation associated 1 like 1)
- TBC1D5 (TBC1 domain family member 5)
- TPM4 (tropomyosin 4)
- VDAC1 (voltage dependent anion channel 1)
- TXNIP (thioredoxin interacting protein)
- SLC38A2 (solute carrier family 38 member 2)
- PDE4D (phosphodiesterase 4D)
- PFN1 (profilin 1)
- STC1 (stanniocalcin 1)
- ASPH (aspartate beta-hydroxylase)
- KLF6 (KLF transcription factor 6)
- MTHFD1L (methylenetetrahydrofolate dehydrogenase (NADP+ dependent) 1 like)
- RPL7A (ribosomal protein L7a)
- CAV1 (caveolin 1)
- RPLP2 (ribosomal protein lateral stalk subunit P2)
- HSP90B1 (heat shock protein 90 beta family member 1)
- PKM (pyruvate kinase M1/2)
- IQGAP1 (IQ motif containing GTPase activating protein 1)
- NAMPT (nicotinamide phosphoribosyltransferase)
- NFATC2 (nuclear factor of activated T cells 2)
- RPL31 (ribosomal protein L31)
- UGP2 (UDP-glucose pyrophosphorylase 2)
- CCDC80 (coiled-coil domain containing 80)
- PTPRD (protein tyrosine phosphatase receptor type D)
- RPS24 (ribosomal protein S24)
- PDIA3 (protein disulfide isomerase family A member 3)
- YWHAB (tyrosine 3-monooxygenase/tryptophan 5-monooxygenase activation protein beta)
- ANKRD28 (ankyrin repeat domain 28)
- RPL35A (ribosomal protein L35a)
- PRKDC (protein kinase, DNA-activated, catalytic subunit)
- PCDH9 (protocadherin 9)
- RPS21 (ribosomal protein S21)
- BPTF (bromodomain PHD finger transcription factor)
- CCL20 (C-C motif chemokine ligand 20)
- MAN2A1 (mannosidase alpha class 2A member 1)
- EIF4G3 (eukaryotic translation initiation factor 4 gamma 3)
- SCD (stearoyl-CoA desaturase)
- KLF9 (KLF transcription factor 9)
- KPNB1 (karyopherin subunit beta 1)
- TPT1 (tumor protein, translationally-controlled 1)
- ASAP1 (ArfGAP with SH3 domain, ankyrin repeat and PH domain 1)
- IRS2 (insulin receptor substrate 2)
